CPC006 SW948 6H-BRD-K56343971-10.0
Homo sapiens, Enrichr library LINCS L1000 Chem Pert

Set type: genes differentially expressed after treatment with a drug or compound
Resource: https://clue.io/

Up-regulated or higher (38):
- ADH5 (alcohol dehydrogenase 5 (class III), chi polypeptide)
- DPT (dermatopontin)
- ANGPT2 (angiopoietin 2)
- C2CD5 (C2 calcium dependent domain containing 5)
- CDKN2D (cyclin dependent kinase inhibitor 2D)
- DNAH9 (dynein axonemal heavy chain 9)
- GABRP (gamma-aminobutyric acid type A receptor subunit pi)
- ZNF821 (zinc finger protein 821)
- GRID2 (glutamate ionotropic receptor delta type subunit 2)
- B9D2 (B9 domain containing 2)
- GPD2 (glycerol-3-phosphate dehydrogenase 2)
- ERLIN1 (ER lipid raft associated 1)
- CDHR1 (cadherin related family member 1)
- CCND2 (cyclin D2)
- SRCAP (Snf2 related CREBBP activator protein)
- ASMT (acetylserotonin O-methyltransferase)
- MIA2 (MIA SH3 domain ER export factor 2)
- ASRGL1 (asparaginase and isoaspartyl peptidase 1)
- HNRNPA3 (heterogeneous nuclear ribonucleoprotein A3)
- COL8A2 (collagen type VIII alpha 2 chain)
- BCR (BCR activator of RhoGEF and GTPase)
- CPNE6 (copine 6)
- AP2S1 (adaptor related protein complex 2 subunit sigma 1)
- ISYNA1 (inositol-3-phosphate synthase 1)
- HSPA1L (heat shock protein family A (Hsp70) member 1 like)
- IER3IP1 (immediate early response 3 interacting protein 1)
- IFNGR1 (interferon gamma receptor 1)
- ATN1 (atrophin 1)
- ADCY2 (adenylate cyclase 2)
- ASAH1 (N-acylsphingosine amidohydrolase 1)
- GYS1 (glycogen synthase 1)
- SNCA (synuclein alpha)
- ASAP2 (ArfGAP with SH3 domain, ankyrin repeat and PH domain 2)
- IGLV6-57 (immunoglobulin lambda variable 6-57)
- ATP8A1 (ATPase phospholipid transporting 8A1)
- CD40 (CD40 molecule)
- ZNF862 (zinc finger protein 862)
- JUN (Jun proto-oncogene, AP-1 transcription factor subunit)

Down-regulated or lower (26):
- EML3 (EMAP like 3)
- HSPH1 (heat shock protein family H (Hsp110) member 1)
- DICER1 (dicer 1, ribonuclease III)
- ATP5MG (ATP synthase membrane subunit g)
- RGS5 (regulator of G protein signaling 5)
- MELK (maternal embryonic leucine zipper kinase)
- IGHM (immunoglobulin heavy constant mu)
- CRYBB1 (crystallin beta B1)
- RREB1 (ras responsive element binding protein 1)
- CR2 (complement C3d receptor 2)
- HADHA (hydroxyacyl-CoA dehydrogenase trifunctional multienzyme complex subunit alpha)
- NRIP3 (nuclear receptor interacting protein 3)
- PKLR (pyruvate kinase L/R)
- CENPC (centromere protein C)
- CA12 (carbonic anhydrase 12)
- DSG2 (desmoglein 2)
- ARHGAP28 (Rho GTPase activating protein 28)
- IKBKE (inhibitor of nuclear factor kappa B kinase subunit epsilon)
- EDA2R (ectodysplasin A2 receptor)
- ABHD2 (abhydrolase domain containing 2, acylglycerol lipase)
- HFE (homeostatic iron regulator)
- NOTCH1 (notch receptor 1)
- HSP90B1 (heat shock protein 90 beta family member 1)
- NQO2 (N-ribosyldihydronicotinamide:quinone dehydrogenase 2)
- POLG2 (DNA polymerase gamma 2, accessory subunit)
- ARMC1 (armadillo repeat containing 1)
